Gene list: CPC006 MCF7 24H-BRD-K86574132-48.0
Species: Homo sapiens
Database: Enrichr library LINCS L1000 Chem Pert
Set type: genes differentially expressed after treatment with a drug or compound
Resource: https://clue.io/

Up-regulated or higher (216):
FERRY3, CSPG5, CCL25, CTRB2, PNP, ERLIN1, CALM1, ASMTL, EDA, KANSL1L, TAF1A, PRY, PRKAG2, TLCD3A, AKIRIN2-AS1, COL8A2, ZNF148, GLP1R, PCLAF, ATP5F1D, PAX4, DCAF10, MBNL2, C11ORF48, GABRB3,
ARHGAP33, CHRNA9, SLC25A13, DDX18, PACSIN3, CREB1, STX1A, AP2S1, CHST10, ARHGAP35, CPA4, CACNG4, DICER1, UBE2C, TCF3, PMM2, JUN, C2CD2L, UBQLN2, APBB2, H2BC21, ARID5B, RRP8, DCTD, LAP3,
ATG9A, PRCP, CDH3, CNTN1, HMX1, FAH, APEH, RPA2, ADCYAP1, DYNC2LI1, DUSP22, AMACR, ABHD2, EAPP, TIPARP, CEP76, KCNK7, HSP90B1, PTK2B, CAV2, REEP5, CD209, BHLHE40, CACNG5, C2CD5,
CDHR1, EIF5B, CPD, FOXRED2, CCL17, DPM2, CTNNAL1, SYK, C11orf71, DNAH9, CCL18, ARID5A, ABCA1, HSD17B11, APOO, CAV3, ADCY2, EPOR, FAM13B, INVS, ADH5, MVB12B, HCRT, HSPH1, CBLL1,
FAIM, CCNG2, CRCP, FBXL12, C5, SMC1A, CUL9, ESR1, DAZAP2, MYC, RNF34, TMEM258, UNC93B1, CFH, ARG2, GREM2, HEY1, CHPF2, HCRTR2, IL17RC, KRT5, ANP32A, DNAJB4, DTL, KAZALD1,
EN1, PLEC, SYNGR3, FAM50A, TBC1D1, GAPDH, CTSB, ZWINT, ACAP1, CELF3, PYGL, ERGIC3, PPARG, DDX56, IL4R, HSPA13, STK10, CRY2, FFAR2, PKLR, ALDOB, SNCA, FNDC3A, GAPVD1, ADAM11,
PAPOLB, KHDRBS3, DAPK1, C2orf68, CRTC3, ELAVL1, CCR3, AK2, ETV2, CCR9, SLC27A3, HNRNPH2, PKP3, CDC42EP1, CRHR2, GRID2, HIC2, CD244, ACTG1, USP14, EDEM3, TRIM13, RERE, FOXF1, CROCC,
CACNA1I, CEP83, HOMER2, COX16, BNC2, CENPI, PLCE1, ASRGL1, NUSAP1, HDGFL3, AKR1A1, CDH10, MPC1, NOSIP, IRS4, FOXC2, FGF8, BUB1, SH3BP5, DRD2, KAT7, HNF4G, OTULINL, JPT2, DNM1L,
ATRAID, CD44, MAU2, MAIP1, HRC, AASS, APOE, CYLD, CYP2W1, ARHGEF10, GBX2, ELP3, CDH15, ARIH2, ASB4, CPNE6

Down-regulated or lower (266):
ABCG1, ACADL, ACOX1, ACRV1, ACTA1, ACTB, ACTR5, ADAM3A, ADAM5, ADCY1, ADGRA2, ADGRB3, ADGRE3, ADH5, AGGF1, AGXT, AKTIP, ALAD, ALOX12, ALOX12B, ALPK3, AMD1, AMH, ANK1, ANKHD1,
ANKLE2, ANKRD12, ANKRD13C-DT, ANXA2, ANXA3, APAF1, APBB2, APP, APPBP2, ARAP3, ARHGAP26, ARHGAP28, ARHGAP32, ARHGAP33, ARHGEF12, ARL1, ARL6IP4, ASB8, ASNS, ASTN1, ATIC, ATP2A3, ATP6V1D, ATP8B4, ATP9A,
ATXN7L1, BABAM2, BACH1, BBIP1, BBS10, BCAR3, BCL6, BCL7A, BEAN1, BMP1, C22orf31, C8A, C9ORF38, CA12, CACNG1, CACNG2, CALR, CAPN3, CAPN9, CAPNS1, CAPRIN1, CASK, CASP10, CASQ2, CCDC33,
CCDC40, CCDC91, CCL8, CCT5, CD164, CD27, CD4, CD47, CD6, CD7, CD84, CDC14B, CDC16, CDH18, CDHR5, CDK14, CDKL3, CDS2, CENPA, CES3, CHI3L1, CHMP6, CIAPIN1, CLCNKB, CLEC5A,
CLEC7A, CLPP, CLSTN1, CLTC, CMA1, CNOT3, CNOT4, CNOT8, COCH, COL4A6, COL5A1, COPB2, COPS5, COX5B, CR2, CRB1, CREBBP, CRK, CRYBB1, CTSD, CXCL2, CYP21A2, CYP2C9, CYP3A43, DAPK3,
DBN1, DCAKD, DDOST, DEGS1, DEK, DENND1B, DHX9, DIMT1, DNAAF1, DNAJB5, DPY19L1, DSP, DUOX2, DUSP14, DUSP3, DUSP7, DYNLL1, DYRK1B, DYRK2, EED, EGFR, EIF5A, ELK4, ELMO1, EPB41L2,
ERG28, ERN1, ETAA1, EVA1B, EXOC2, FASTKD5, FBRS, FBXW4P1, FEZ2, FLAD1, FLJ11292, FOLH1, FRAT2, FRZB, FUT2, FXYD3, FZD9, GABBR1, GABPB1, GABRA5, GABRG2, GAP43, GAS7, GATA3, GDF2,
GFAP, GFI1B, GML, GNAS, GNPAT, GPATCH3, GPLD1, GPM6A, GPR161, GPR88, GPX7, GRIA3, GUCY1A2, H2AC4, H2AC6, H2AZ1, HADHB, HDLBP, HOXC4, HPCA, HPCAL4, HSD17B12, IARS2, IGFBP3, IKBKB,
IKBKE, IL1A, IL1R1, JMJD6, KIFBP, KRTAP9-9, KSR1, KYAT3, LOC100287387, LPCAT4, LRRC41, LSM14A, LSR, MAPK9, MBTPS1, MEST, MINDY1, MTNR1B, NENF, NET1, NIBAN1, NPY, NQO2, NR2E3, NRCAM,
NRSN2, NRTN, NTRK2, OXCT1, P2RY2, PAFAH1B3, PAK4, PEX11A, PGGHG, PHGDH, PIP4K2B, PKIG, PLEKHJ1, PRUNE1, PTGER4, PTK2, PTPRC, PTPRF, PVR, RAB11B, RAB31, RETREG1, RETREG2, SACK1E, SATB1,
SMARCC1, SRC, STAMBP, STAT5B, TCF12, TCFL5, TFDP1, TGFBR2, THAP12, TIMM17B, TOR1A, TRAM2, TRAPPC6A, WBP1L, WIPF2, ZDHHC6
